Organism: Homo sapiens
Source: CM4AI KOLF21J CRISPRi Gene Perturbation Atlas, Harmonizome

Up-regulated genes (260):
ABCA9, ABCC3, ABCC5, ABCG5, ACY3, ADGB, ADGRE3, ADH1A, AGXT2, AK2, AKAP17A, AKR1B15, ANGPTL8, APOBEC4, AQR, ARL3, ARRB2, B3GAT2, BAIAP3, BANF2, BHMT2, C16orf78, C19orf38, C1orf146, C20orf202,
C7, C8orf48, CAMK2A, CASP3, CCN6, CCNI2, CCNO, CD27, CD8A, CDC6, CDKN2C, CFAP45, CGB7, CHRFAM7A, CHRNB3, CHRNG, CIMIP2B, CLDN34, CLNK, CRABP1, CRB1, CREBL2, CSF1, CTXN3, CYLD,
DDOST, DEFB131B, DEGS1, DLX5, DNAH12, DTX3L, DUSP29, DUT, E2F5, EDN3, EEF1A1, EHF, EID2B, EIF1B, ELOVL4, EMX2, ERH, EVI2A, EVPL, EZHIP, FABP12, FABP5, FAM228A, FAM9C, FGFBP2,
FIBIN, FOXD4L5, FOXP3, FXYD4, GATA6, GGTA1, GIMAP4, GLRA3, GLUD2, GP5, GPR150, GPR17, GPR26, GPR75, GPX5, GRAPL, GSTT4, H3-3B, HEPACAM, HGF, HLX, HNF1B, HOOK1, HRG, HRH2,
HTD2, IFT25, ILF2, INSRR, IRF8, ISM2, JTB, KLHL33, LAPTM4A, LDHA, LGALS9, LRRC61, LRRC74B, LRRN4CL, LSM14A, LUZP4, LVRN, MALT1, MEIS1, MID1, MLC1, MMP12, MMRN1, MNMIP1, MRPS18C,
MYBPC3, MYH13, MYL5, MYOM2, MYOM3, NBR1, NGB, NID1, NKPD1, NLRP5, NOBOX, NOTCH2NLB, NPM1, NR4A3, NTRK1, NUDT10, OCSTAMP, ODAPH, OOSP3, OR2A25, OR9Q1, OTOF, P2RX3, P3H4, P4HB,
PAGE2B, PCDHA7, PCDHAC1, PCDHB10, PCDHGA7, PCID2, PDZD9, PEBP4, PELI3, PGAM4, PGBDF, PGPEP1L, PHF24, PIGU, PLA2G3, PLXDC1, POLR1D, POTEJ, POU3F3, PPDPFL, PPP1R14C, PRC1, PRELP, PRR35, PSTPIP1,
PTGIR, PTN, PTPN20, PTPN7, PTPRB, RASAL3, RBL1, RBMXL3, RECQL5, RFPL2, RFPL3, RGCC, RGS8, RHOU, ROBO4, ROPN1, RP1L1, RPEL1, RPL13, RPL22, RPL24, RPS17, RRAGC, RSPH4A, RXFP2,
S100A3, SAAL1, SCGB1A1, SCGN, SELPLG, SEMA3G, SERPINA5, SERPINB11, SF1, SHOX2, SIRPB1, SLC15A5, SLC22A7, SLFN12L, SMARCC2, SMIM45, SMPD3, SNX2, SOAT2, SOSTDC1, SPATA9, SPEF1, SPEM1, SPINK14, SPINK4,
SPMAP1, STAP1, STMND1, STPG3, SYNE3, SYNJ1, TBC1D10C, TBX10, TCHHL1, TGM7, TKTL1, TMEM184A, TMEM204, TMEM217, TMEM236, TMEM97, TMIGD1, TMOD4, TNFRSF14, TPT1, TRPM5, TUBA3D, TUBG1, UBE2L3, UTS2,
VIT, VNN1, VNN2, YIPF3, ZNF436, ZNF614, ZNF770, ZNF860, ZSCAN10, ZWINT

Silenced gene: BARX2
